# NIPBL

Organism: Homo sapiens
Source: Harmonizome dataset CM4AI KOLF21J CRISPRi Gene Perturbation Atlas
Set type: gene perturbation
Association: gene-gene perturbation associations by differential expression of gene A following perturbation of gene B
Measurement: gene expression by RNA-seq

Nipped-B homolog (Drosophila). This gene encodes the homolog of the Drosophila melanogaster Nipped-B gene product and fungal Scc2-type sister chromatid cohesion proteins. The Drosophila protein facilitates enhancer-promoter communication of remote enhancers and plays a role in developmental regulation. It is also homologous to a family of chromosomal adherins with broad roles in sister chromatid cohesion, chromosome condensation, and DNA repair. The human protein has a bipartite nuclear targeting sequence and a putative HEAT repeat. Condensins, cohesins and other complexes with chromosome-related functions also contain HEAT repeats. Mutations in this gene result in Cornelia de Lange syndrome, a disorder characterized by dysmorphic facial features, growth delay, limb reduction defects, and mental retardation. Two transcript variants encoding different isoforms have been found for this gene. [provided by RefSeq, Jul 2008] (NCBI Entrez Gene Database, 25836)

Increased expression (258):
MLPH, ALOXE3, NOXA1, PAX3, PTPN7, GJB5, CCL5, GRIN3A, COL17A1, GDF10, S100A11, XK, IL5, ZNF575, PKD1L1, CXCL16, SLITRK1, KLHL41, ABCC11, GSDMC, OR52N2, ITK, RAMP1, NPB, PARP10,
TNFAIP3, PDYN, OPRL1, ETV2, PON1, TM4SF4, DEGS2, ZAP70, UNC45B, OR2A42, PLIN1, ZNF324B, CELF3, ETV1, GPR55, MAP3K7CL, SLC6A3, NAPSA, ZACN, BMP5, CORO6, C6orf58, SPRR1B, DEFB124, KCNJ9,
LMO1, RGPD4, KHDC3L, OR2AG1, OCM2, GYPB, VSTM2A, RASSF10, TCF7L2, NEU4, LIM2, SLC39A4, HBZ, MYT1L, NRN1, SMIM32, TMIGD1, SPRR2G, SSX2B, RSPH4A, MYEOV, MYPN, DYNLRB2, GATA6, SLC22A8,
MROH5, OR2T8, GPR35, IRF2-DT, C20orf204, MAJIN, CPLANE2, GASK1B, EPOP, PHF24, SELE, GBP4, AVPR1B, PDIK1L, LRRC73, C10orf67, CATSPER3, CD48, AGT, ADGRG1, C5orf58, RHOXF2, RS1, GRXCR1, ZNF99,
MSX1, CYP3A4, FRK, FMR1NB, BLNK, PGLYRP2, SPDYC, SCN7A, C1QL4, ESR1, HSPB6, NPIPB9, SLC22A10, NUTM2F, TNR, SYNE3, NANOGNB, ZNF540, CAMK2A, GLT1D1, SPATA4, SLC6A12, ENTPD3, RAD51AP2, KCNA6,
RGS11, ACKR2, LPAR5, KMO, FOSB, CABP5, ZNF365, PCDHGB1, GNA15, RSAD2, WNT7B, MUC16, LOC102723971, TSPAN19, CITED1, PLA2G2A, OPTC, ADCY4, CASQ1, LRRN4, ADRA2A, RAD9B, IGBP1, CD27, HIGD2B,
IGF1, LY6K, SVOP, ITGB3, SCNN1D, KLK3, INSM1, GPR61, CTSF, SLC36A3, DDX4, NR4A3, FGF7, LRRC74B, KCNK15, ZNF804B, LVRN, APOL6, SLC22A6, IFNE, PPP1R3A, LEP, OR4M2, SERPINB8, CHRNB3,
ZNF648, MAS1, FITM2, MSANTD1, NPAS4, RNF224, CD180, CHRNA10, PRKN, EXPH5, RBPMS, SKIC8, EVA1B, CAMK2N1, UNC93A, ABCA12, ACAA1, RAB11FIP1, AASS, PRKD3, MED31, ARMC5, CYP2A13, SIGLEC10, CLOCK,
PDE1B, ZNF18, NLGN4X, QRFPR, UCHL1, H3-3B, KDM5A, TMEM125, ZMYM4, TMEM276, ORC1, MMP23B, FBXO27, APOBEC3F, ADGRV1, COPS8, NFKBIL1, FOXRED2, ADAM19, KRR1, JMY, TIA1, ARSJ, SLC39A9, SDK2,
DNM1, STAG1, ARL2BP, ZNF221, RTL8C, B3GALNT1, DAGLA, RBM4, BBIP1, MLF2, MAP1LC3A, LMO3, TMEM203, SETDB2, ACAP2, ARL3, TBCCD1, DPH6, ACOXL, ARL6, CEP78, AAMP, ATP5F1C, PPP1R12B, GNB2,
RHBDD1, CYTL1, HSF2, OCEL1, DCP1B, MTCL3, PKIG, ITGAV

Decreased expression (122):
- RASD2 (RASD family member 2)
- C1R (complement C1r)
- ALG10 (ALG10 alpha-1,2-glucosyltransferase)
- ZNF837 (zinc finger protein 837)
- DLGAP1 (DLG associated protein 1)
- DMPK (DM1 protein kinase)
- SIK1 (salt inducible kinase 1)
- MMP17 (matrix metallopeptidase 17)
- ADAM20 (ADAM metallopeptidase domain 20)
- CCNB3 (cyclin B3)
- TOMM20L (translocase of outer mitochondrial membrane 20 like)
- GPER1 (G protein-coupled estrogen receptor 1)
- TMIGD2 (transmembrane and immunoglobulin domain containing 2)
- BATF2 (basic leucine zipper ATF-like transcription factor 2)
- DNAJC28 (DnaJ heat shock protein family (Hsp40) member C28)
- CCDC152 (coiled-coil domain containing 152)
- BTN3A1 (butyrophilin subfamily 3 member A1)
- SHISA7 (shisa family member 7)
- LRRC56 (leucine rich repeat containing 56)
- GSG1 (germ cell associated 1)
- NUDT10 (nudix hydrolase 10)
- HYPK (huntingtin interacting protein K)
- ZNF711 (ZFX family zinc finger ZNF711)
- PTGER4 (prostaglandin E receptor 4)
- PRDM1 (PR/SET domain 1)
- CHGA (chromogranin A)
- NFE2 (nuclear factor, erythroid 2)
- CSMD3 (CUB and Sushi multiple domains 3)
- SLC22A13 (solute carrier family 22 member 13)
- SGIP1 (SH3GL interacting endocytic adaptor 1)
- SRRM4 (serine/arginine repetitive matrix 4)
- SYCP1 (synaptonemal complex protein 1)
- LY96 (lymphocyte antigen 96)
- RBM24 (RNA binding motif protein 24)
- PROZ (protein Z, vitamin K dependent plasma glycoprotein)
- IFI35 (interferon induced protein 35)
- AANAT (aralkylamine N-acetyltransferase)
- CALR (calreticulin)
- GIPC3 (GIPC PDZ domain containing family member 3)
- NIBAN1 (niban apoptosis regulator 1)
- MEIS1 (Meis homeobox 1)
- GPRC6A (G protein-coupled receptor class C group 6 member A)
- TRAPPC8 (trafficking protein particle complex subunit 8)
- UTS2B (urotensin 2B)
- FBXL22 (F-box and leucine rich repeat protein 22)
- NDUFA10 (NADH:ubiquinone oxidoreductase subunit A10)
- JSRP1 (junctional sarcoplasmic reticulum protein 1)
- INHA (inhibin subunit alpha)
- KRAS (KRas proto-oncogene, GTPase)
- PLEKHO2 (pleckstrin homology domain containing O2)
- DSCAML1 (DS cell adhesion molecule like 1)
- CALHM6 (calcium homeostasis modulator family member 6)
- CDC20B (cell division cycle 20B)
- C1QTNF2 (C1q and TNF related 2)
- RBM44 (RNA binding motif protein 44)
- CNGB3 (cyclic nucleotide gated channel subunit beta 3)
- EPHA10 (EPH receptor A10)
- RHOU (ras homolog family member U)
- FAM169A (family with sequence similarity 169 member A)
- LOC102723564 (E3 ubiquitin-protein ligase HERC2-like)
- ADAMTS19 (ADAM metallopeptidase with thrombospondin type 1 motif 19)
- RRAGB (Ras related GTP binding B)
- ATXN2 (ataxin 2)
- FOXB1 (forkhead box B1)
- NIPBL (NIPBL cohesin loading factor)
- NRP1 (neuropilin 1)
- HNRNPM (heterogeneous nuclear ribonucleoprotein M)
- DAPK1 (death associated protein kinase 1)
- NBPF10 (NBPF member 10)
- LRRC8B (leucine rich repeat containing 8 VRAC subunit B)
- ARCN1 (archain 1 coat protein complex I subunit delta)
- PDS5A (PDS5 cohesin associated factor A)
- NFIB (nuclear factor I B)
- ARHGAP26 (Rho GTPase activating protein 26)
- RPL27A (ribosomal protein L27a)
- ORC5 (origin recognition complex subunit 5)
- CACNG8 (calcium voltage-gated channel auxiliary subunit gamma 8)
- CADPS2 (calcium dependent secretion activator 2)
- MEDAG (mesenteric estrogen dependent adipogenesis)
- SYT12 (synaptotagmin 12)
- COL26A1 (collagen type XXVI alpha 1 chain)
- RRBP1 (ribosome binding protein 1)
- NFIA (nuclear factor I A)
- C1GALT1 (core 1 synthase, glycoprotein-N-acetylgalactosamine 3-beta-galactosyltransferase 1)
- TIMP3 (TIMP metallopeptidase inhibitor 3)
- RPS27L (ribosomal protein S27 like)
- NFIL3 (nuclear factor, interleukin 3 regulated)
- SRPRB (SRP receptor subunit beta)
- PROCR (protein C receptor)
- OTX1 (orthodenticle homeobox 1)
- DRICH1 (aspartate rich 1)
- ALG1 (ALG1 chitobiosyldiphosphodolichol beta-mannosyltransferase)
- PKHD1 (PKHD1 ciliary IPT domain containing fibrocystin/polyductin)
- MAP7D2 (MAP7 domain containing 2)
- GNA14 (G protein subunit alpha 14)
- GCN1 (GCN1 activator of EIF2AK4)
- PTGR2 (prostaglandin reductase 2)
- RPLP1 (ribosomal protein lateral stalk subunit P1)
- KCND2 (potassium voltage-gated channel subfamily D member 2)
- GRK5 (G protein-coupled receptor kinase 5)
- NREP (neuronal regeneration related protein)
- TCL1B (TCL1 family AKT coactivator B)
- KIAA2012 (KIAA2012)
- WLS (Wnt ligand secretion mediator)
- PUS7L (pseudouridine synthase 7 like)
- EFHC1 (EF-hand domain containing 1)
- NELL2 (neural EGFL like 2)
- TM7SF2 (transmembrane 7 superfamily member 2)
- CRCP (CGRP receptor component)
- NECTIN3 (nectin cell adhesion molecule 3)
- FAM13A (family with sequence similarity 13 member A)
- WTAP (WT1 associated protein)
- HYAL2 (hyaluronidase 2)
- TSPAN9 (tetraspanin 9)
- C9orf78 (chromosome 9 open reading frame 78)
- ST6GAL1 (ST6 beta-galactoside alpha-2,6-sialyltransferase 1)
- DNAH5 (dynein axonemal heavy chain 5)
- A2M (alpha-2-macroglobulin)
- CEP57 (centrosomal protein 57)
- CPNE8 (copine 8)
- CHPF2 (chondroitin polymerizing factor 2)
- RAB8B (RAB8B, member RAS oncogene family)
